Organism: Homo sapiens
Source: CM4AI KOLF21J CRISPRi Gene Perturbation Atlas, Harmonizome

Up-regulated genes (236):
ITGAM, KCNK3, PWWP3A, ACOT8, EHMT1, OR6B1, SQOR, SMYD1, ENTHD1, CALHM5, GALR3, TNR, CLCA2, HAMP, CPA4, EXOC1L, ZNF365, FKBP11, PADI1, ZNF596, GLB1, IL31RA, ERCC8, ADAMTS17, GML,
MDFIC2, LRRC69, TCHH, TMEM276-ZFTRAF1, C17orf113, SLC9A3, PLCB3, NANOS2, MAPK8IP2, CEMP1, PRXL2C, CAPN1, CAND2, TSGA13, SELE, EPGN, MUC13, USP53, GBP6, TAS2R46, CDHR5, CT45A1, DYTN, PZP, TXNDC8,
OR14A2, CLDN22, RFPL3, TRAFD1, GCOM1, MRC1, LYL1, PRDM13, RNASE10, TSPO2, GPR21, ZNF467, RNF224, HBM, CYP24A1, APOA2, ARL5C, SFTPB, DDX50, NPIPB6, NXPH3, WDR35, EFHC1, OTOF, MCM8,
MUC20, SHC1, SLC47A2, PGBDF, FOLR1, GRAP, TRPV5, NMNAT2, MYL7, PIK3C2G, MAL, MS4A3, PODN, LGSN, GRIFIN, NPFFR1, LRRD1, CEACAM21, CLPX, ZNF703, PPDPFL, DES, PDCD11, ZNF835, FABP3,
FXYD4, SPRN, ANKRD53, CD274, NEUROD4, NAPSA, AVP, ADAM12, WFDC6, ZNF780B, OR2J2, PHLPP2, STOML3, SNX5, TXN2, CSTA, ADAM7, FAM186A, TBC1D28, EPHA5, H2BC13, NUPR1, PTH1R, SMIM36, IL2RG,
B3GALT2, KDM6A, MYO16, GAL, OR1C1, KLF17, ZNF134, PITPNM2, KMO, WDR64, TEX36, RIMBP2, SPATA16, NATD1, SLC30A2, TCIRG1, SWSAP1, RAB26, AJM1, CFAP97D2, TLR6, DMRT3, TCFL5, ATP10B, SH2D1B,
MARCHF7, ATP6V0D2, GARRE1, WNT7B, KDELR3, NYAP2, RNF113B, FAM9B, TCP11, TCEANC2, TLE7, CTXND1, GMNC, RAB6D, ERAS, SLC10A5, APOF, HEATR9, CD8B2, OTUD6A, NT5DC4, SCN10A, H1-6, C6orf118, OR9H1,
RNF183, SH2D6, CCDC83, DNAJB13, ALMS1, MCM3AP, NME5, ABCA13, PCDHAC2, PRSS41, RBM14, TXNDC16, PGPEP1L, CIMAP1B, IGFL4, MEIS1, TREML1, KANSL1, GDAP1L1, UBQLN4, PIGR, NUTM2A, DRC7, CSF1R, NIPAL4,
CNTN6, TMEM235, DEFB108B, LRRC73, NR1H4, MUC5B, IL22RA1, GAD1, UMOD, ZBTB16, SLC26A9, LRRC25, SIGLECL1, CABCOCO1, NRIP2, CCNQ, SLC22A24, CD80, FIBIN, GOLGA8N, CNNM2, ACVR2A, UBA7, PKP4, GALP,
IFIT2, TMC3, TEX11, CLEC7A, TMEM74B, MCEMP1, TRIM7, OPRK1, STAB1, ASCL2, CCN3

Silenced gene: AKAP9
